Organism: Homo sapiens
Source: Enrichr library LINCS L1000 Chem Pert
Set type: genes differentially expressed after treatment with a drug or compound
Resource: https://clue.io/

Up-regulated or higher (17):
- SNCA (synuclein alpha)
- ASRGL1 (asparaginase and isoaspartyl peptidase 1)
- TARBP1 (tRNA guanosine 2 -O-methyltransferase TARBP1)
- CTNND1 (catenin delta 1)
- MAIP1 (matrix AAA peptidase interacting protein 1)
- ADGRE5 (adhesion G protein-coupled receptor E5)
- CYP3A43 (cytochrome P450 family 3 subfamily A member 43)
- F11R (F11 receptor)
- CCNF (cyclin F)
- IGFBP1 (insulin like growth factor binding protein 1)
- CNOT6 (CCR4-NOT transcription complex subunit 6)
- ASGR2 (asialoglycoprotein receptor 2)
- APOC4 (apolipoprotein C4)
- SOX11 (SRY-box transcription factor 11)
- ADH5 (alcohol dehydrogenase 5 (class III), chi polypeptide)
- AKR1C1 (aldo-keto reductase family 1 member C1)
- UTP25 (UTP25 small subunit processome component)

Down-regulated or lower (24):
ACAA2, ADAM17, ARHGAP19, ATP1B1, BRD3OS, BTD, CAP2, COPS7B, COPS8, ESR1, IPO9, KCNJ3, LDAH, MAP2K2, MEIS3P1, NBR1, NCR3, NPAS2, NR4A3, NTRK2, PNMA2, PRAMEF11, PTMA, TAF6

Gene set: CPC020 PC3 24H-doxycycline-10.0
